benzamil-4294
Homo sapiens, Harmonizome dataset CMAP Signatures of Differentially Expressed Genes for Small Molecules

Set type: small molecule perturbation
Association: gene-small molecule associations by differential expression of gene following small molecule perturbation
Measurement: gene expression by microarray

Increased expression (99):
ACE, ACSBG2, AGFG1, ALDH1L1, ALDH5A1, ALPK1, ANGPTL2, ARHGEF17, ARMCX4, BCL2L10, BMP7, C5AR1, CACNB1, CACNG4, CADM1, CARD8, CASP2, CCL16, CD22, CDK13, CDKL5, CDKN1C, CNPY4, CPEB3, CYP2C9,
CYP2W1, DCT, DMXL2, DST, E2F5, ELL2, ERAP1, FUT6, GDF9, GJA9, GNPTAB, GUSBP3, HIPK2, HSP90B1, HTR2A, IFIT2, IMPG2, INSL4, KCNAB1, KLF4, KLHL24, KRT86, LAT2, LCOR, LRCH1,
LRRC37BP1, LRRC40, MAGIX, MAP3K1, MAPK8, MED18, MORN1, MUC8, NF1, NIPAL2, NNAT, PAWR, PDE5A, PGAP4, PGK1, PILRA, PKP4, PLIN2, PMS2P3, PPIA, PRDM14, PRKG1, PTPN11, PTPN12, PTPN21,
PTPRR, RAB2A, RBM26, SCIN, SFTPB, SHOX2, SSX3, STAB1, STK38, SUGP1, SYT2, TCF4, TMPRSS15, TNFRSF17, TNFSF15, TSPAN9, TWF1, USP7, UTP18, VDAC3, YIPF4, ZCWPW1, ZFP64, ZNF117

Decreased expression (99):
- CA5BP1 (carbonic anhydrase 5B pseudogene 1)
- TMEM132A (transmembrane protein 132A)
- MUC3B (mucin 3B, cell surface associated)
- TRPC4AP (transient receptor potential cation channel subfamily C member 4 associated protein)
- LRP2 (LDL receptor related protein 2)
- NSUN6 (NOP2/Sun RNA methyltransferase 6)
- KLHL25 (kelch like family member 25)
- PPRC1 (PPARG related coactivator 1)
- HOXC13 (homeobox C13)
- POLL (DNA polymerase lambda)
- CDC42EP1 (CDC42 effector protein 1)
- IMPDH1 (inosine monophosphate dehydrogenase 1)
- RBM14 (RNA binding motif protein 14)
- HYOU1 (hypoxia up-regulated 1)
- LRP3 (LDL receptor related protein 3)
- ARHGEF1 (Rho guanine nucleotide exchange factor 1)
- NR1H3 (nuclear receptor subfamily 1 group H member 3)
- GDPD3 (glycerophosphodiester phosphodiesterase domain containing 3)
- PDK4 (pyruvate dehydrogenase kinase 4)
- CNNM1 (cyclin and CBS domain divalent metal cation transport mediator 1)
- TEAD4 (TEA domain transcription factor 4)
- CBL (Cbl proto-oncogene)
- ZNF37BP (zinc finger protein 37B, pseudogene)
- SLC5A6 (solute carrier family 5 member 6)
- DMBT1 (deleted in malignant brain tumors 1)
- HDAC11 (histone deacetylase 11)
- HSD17B8 (hydroxysteroid 17-beta dehydrogenase 8)
- CD82 (CD82 molecule)
- MAGEA5P (MAGE family member A5, pseudogene)
- ZC3H3 (zinc finger CCCH-type containing 3)
- PEX26 (peroxisomal biogenesis factor 26)
- FARP2 (FERM, ARH/RhoGEF and pleckstrin domain protein 2)
- ASPSCR1 (ASPSCR1 tether for SLC2A4, UBX domain containing)
- EYA4 (EYA transcriptional coactivator and phosphatase 4)
- PWP2 (PWP2 small subunit processome component)
- NOL6 (nucleolar protein 6)
- OGDH (oxoglutarate dehydrogenase)
- AATF (apoptosis antagonizing transcription factor)
- DDX31 (DEAD-box helicase 31)
- DRAM1 (DNA damage regulated autophagy modulator 1)
- SLC46A3 (solute carrier family 46 member 3)
- KIAA0319L (KIAA0319 like)
- P2RY6 (pyrimidinergic receptor P2Y6)
- EGLN3 (egl-9 family hypoxia inducible factor 3)
- THNSL1 (threonine synthase like 1)
- SOX21 (SRY-box transcription factor 21)
- MMP3 (matrix metallopeptidase 3)
- SMPD2 (sphingomyelin phosphodiesterase 2)
- CUZD1 (CUB and zona pellucida like domains 1)
- ASCC2 (activating signal cointegrator 1 complex subunit 2)
- GNG7 (G protein subunit gamma 7)
- LRRK1 (leucine rich repeat kinase 1)
- MED15 (mediator complex subunit 15)
- LIMS2 (LIM zinc finger domain containing 2)
- NISCH (nischarin)
- PLAC8 (placenta associated 8)
- LINC00260 (long independently transcribed non-coding RNA 260)
- MOB3B (MOB kinase activator 3B)
- PARP3 (poly(ADP-ribose) polymerase family member 3)
- ERCC4 (ERCC excision repair 4, endonuclease catalytic subunit)
- ZNF10 (zinc finger protein 10)
- PTK6 (protein tyrosine kinase 6)
- LRRC61 (leucine rich repeat containing 61)
- ALDH3A1 (aldehyde dehydrogenase 3 family member A1)
- WDR46 (WD repeat domain 46)
- MAP3K20 (mitogen-activated protein kinase kinase kinase 20)
- AP1G1 (adaptor related protein complex 1 subunit gamma 1)
- GMPR (guanosine monophosphate reductase)
- USP20 (ubiquitin specific peptidase 20)
- B9D2 (B9 domain containing 2)
- SH3GL1 (SH3 domain containing GRB2 like 1, endophilin A2)
- TRMT44 (tRNA methyltransferase 44 homolog)
- C11orf21 (chromosome 11 open reading frame 21)
- VPS50 (VPS50 subunit of EARP/GARPII complex)
- MTNAP1 (mitochondrial nucleoid associated protein 1)
- SCN1B (sodium voltage-gated channel beta subunit 1)
- RAB3IL1 (RAB3A interacting protein like 1)
- ETV6 (ETS variant transcription factor 6)
- ADAP2 (ArfGAP with dual PH domains 2)
- ZNF768 (zinc finger protein 768)
- KIF13A (kinesin family member 13A)
- ZNF573 (zinc finger protein 573)
- MX1 (MX dynamin like GTPase 1)
- LSM14B (LSM family member 14B)
- RRP9 (ribosomal RNA processing 9, U3 small nucleolar RNA binding protein)
- FBXO22 (F-box protein 22)
- ABHD8 (abhydrolase domain containing 8)
- DPM2 (dolichyl-phosphate mannosyltransferase subunit 2, regulatory)
- KLHL36 (kelch like family member 36)
- PLCXD1 (phosphatidylinositol specific phospholipase C X domain containing 1)
- DRC4 (dynein regulatory complex subunit 4)
- RRS1 (regulator of ribosome synthesis 1)
- ARRB2 (arrestin beta 2)
- IL22 (interleukin 22)
- CCDC71 (coiled-coil domain containing 71)
- ASIC3 (acid sensing ion channel subunit 3)
- FBXL15 (F-box and leucine rich repeat protein 15)
- TNS2 (tensin 2)
- RBM42 (RNA binding motif protein 42)
